Gene set: CPC002 VCAP 24H-BRD-K37270826 (mifepristone)-10.0
Species: Homo sapiens
Database: Enrichr library LINCS L1000 Chem Pert
Set type: genes differentially expressed after treatment with a drug or compound
Resource: https://clue.io/

Up-regulated or higher (40):
- MTCL1 (microtubule crosslinking factor 1)
- C5 (complement C5)
- ATP6V0E1 (ATPase H+ transporting V0 subunit e1)
- DDX19A (DEAD-box helicase 19A)
- CAPN1 (calpain 1)
- EHD2 (EH domain containing 2)
- ZWINT (ZW10 interacting kinetochore protein)
- MELK (maternal embryonic leucine zipper kinase)
- ACAT1 (acetyl-CoA acetyltransferase 1)
- AFF1 (ALF transcription elongation factor 1)
- ALDH6A1 (aldehyde dehydrogenase 6 family member A1)
- NTRK2 (neurotrophic receptor tyrosine kinase 2)
- BAG4 (BAG cochaperone 4)
- HESX1 (HESX homeobox 1)
- FOSL1 (FOS like 1, AP-1 transcription factor subunit)
- ATIC (5-aminoimidazole-4-carboxamide ribonucleotide formyltransferase/IMP cyclohydrolase)
- CTSE (cathepsin E)
- ASMT (acetylserotonin O-methyltransferase)
- LIMCH1 (LIM and calponin homology domains 1)
- ADA (adenosine deaminase)
- IL17RC (interleukin 17 receptor C)
- AP3S2 (adaptor related protein complex 3 subunit sigma 2)
- NCK2 (NCK adaptor protein 2)
- ATAD2 (ATPase family AAA domain containing 2)
- DUSP14 (dual specificity phosphatase 14)
- CD44 (CD44 molecule (IN blood group))
- AKT3 (AKT serine/threonine kinase 3)
- FPGS (folylpolyglutamate synthase)
- BTF3P11 (basic transcription factor 3 pseudogene 11)
- CD93 (CD93 molecule)
- DHX9 (DExH-box helicase 9)
- APBB2 (amyloid beta precursor protein binding family B member 2)
- ALG12 (ALG12 alpha-1,6-mannosyltransferase)
- DPM2 (dolichyl-phosphate mannosyltransferase subunit 2, regulatory)
- PGGHG (protein-glucosylgalactosylhydroxylysine glucosidase)
- BLNK (B cell linker)
- CFH (complement factor H)
- ACKR4 (atypical chemokine receptor 4)
- ADCYAP1 (adenylate cyclase activating polypeptide 1)
- DYRK1B (dual specificity tyrosine phosphorylation regulated kinase 1B)

Down-regulated or lower (41):
- WASF3 (WASP family member 3)
- GPLD1 (glycosylphosphatidylinositol specific phospholipase D1)
- TLE1 (TLE family member 1, transcriptional corepressor)
- LOX (lysyl oxidase)
- ANKRD27 (ankyrin repeat domain 27)
- ANO10 (anoctamin 10)
- EGFR (epidermal growth factor receptor)
- CGRRF1 (cell growth regulator with ring finger domain 1)
- DLGAP1 (DLG associated protein 1)
- DAXX (death domain associated protein)
- FERMT2 (FERM domain containing kindlin 2)
- CLDN18 (claudin 18)
- FXYD3 (FXYD domain containing ion transport regulator 3)
- LSR (lipolysis stimulated lipoprotein receptor)
- ATP6V0E1 (ATPase H+ transporting V0 subunit e1)
- DRAP1 (DR1 associated protein 1)
- CDC16 (cell division cycle 16)
- ITGB5 (integrin subunit beta 5)
- ATP2B2 (ATPase plasma membrane Ca2+ transporting 2)
- CIAO3 (cytosolic iron-sulfur assembly component 3)
- ASB1 (ankyrin repeat and SOCS box containing 1)
- NALF2 (NALCN channel auxiliary factor 2)
- BCKDHB (branched chain keto acid dehydrogenase E1 subunit beta)
- GABRG2 (gamma-aminobutyric acid type A receptor subunit gamma2)
- CDKL5 (cyclin dependent kinase like 5)
- TJAP1 (tight junction associated protein 1)
- GATA3 (GATA binding protein 3)
- ARL3 (ARF like GTPase 3)
- DLX4 (distal-less homeobox 4)
- PTPRC (protein tyrosine phosphatase receptor type C)
- FLJ11292
- ATXN7L1 (ataxin 7 like 1)
- AURKA (aurora kinase A)
- NENF (neudesin neurotrophic factor)
- EPHB1 (EPH receptor B1)
- ACTB (actin beta)
- COL5A1 (collagen type V alpha 1 chain)
- STAT5B (signal transducer and activator of transcription 5B)
- LEPR (leptin receptor)
- MYL9 (myosin light chain 9)
- FRAT2 (FRAT regulator of Wnt signaling pathway 2)
